Organism: Mus musculus (genes given as human orthologs)
Source: ChEA3 benchmark signatures
Content: genes that go up after a single transcription factor is knocked out, knocked down or overexpressed (GEO study)

Genes (233):
ABCB4, ABHD14B, ABHD3, ACBD6, ACKR4, ADCY2, ADRB1, AGL, AKAP11, ALAD, ALDH3A2, AMPD2, ANK1, ANKRD33, ASNS, ATP10D, ATP5F1E, ATP5MF, ATP5PD, ATP6AP1, ATP6V0E2, C1QB, CACNA1H, CAMK2B, CAMK2N2,
CASP7, CBX6, CCDC136, CDK5R2, CDT1, CHCHD10, CHGB, CHRNB4, CKB, CKMT1A, CLCN3, CLU, CNGB3, COX4I1, COX6B1, CROT, CSNK2B, CTSS, DCT, DPCD, DUSP26, ECE1, EIF1, ELFN1, ELOB,
ELOVL2, ELOVL4, ELOVL5, EN2, ENO2, EPHA10, EPHA8, ERICH6, EYA1, FAM185A, FAM89A, FAU, FHIP2B, FKBP9, FMN1, FNIP2, GABARAP, GAS2, GDPD3, GNAT2, GNB3, GNGT2, GPAT3, GPR155, GPSM3,
GUCA1A, GUK1, GULOP, H2AC25, H2BC13, H2BC21, H2BC4, HINT1, HK2, HPS4, HSBP1L1, HSDL1, HSPB6, HTRA1, IDH3G, IFRD1, IL18, KCNE2, KCTD9, KLC3, KLHL5, KRT18, KRTAP3-2, LIG1, MAP6,
MIMS2, MOXD1, MPDU1, MPPE1, MRPS21, MTFP1, MTNR1A, NACA, NDUFA13, NDUFA2, NDUFB3, NDUFS5, NDUFS6, NDUFV1, NRCAM, NTM, OLFM1, OPN1SW, OSGEP, OTOP3, OTUD7A, OTX2, P3H3, PAM16, PANK1,
PARD6B, PARK7, PCP2, PDE6C, PDE6G, PDE6H, PDE8B, PDZD11, PFDN5, PGAP4, PHPT1, PINK1, PLEKHB2, PNP, PNPLA3, POLR2I, POMP, PRDM8, PRICKLE2, PRMT8, PSENEN, PSMB5, PSMB7, RAB3A, RCVRN,
RERG, RGL3, RIIAD1, ROMO1, RP1L1, RPL10, RPL11, RPL13, RPL13A, RPL18, RPL18A, RPL19, RPL26, RPL28, RPL34, RPL36, RPL4, RPL5, RPL7A, RPL8, RPLP1, RPLP2, RPS10, RPS11, RPS14,
RPS15, RPS19, RPS23, RPS26, RPS5, RPS7, RPS8, RPS9, RTKN2, RTN4RL1, SALL3, SCG3, SDE2, SEPTIN4, SIX6, SLC17A7, SLC1A7, SLC25A33, SLC30A4, SLC37A4, SLC49A4, SLC6A6, SLC7A5, SMIM13, SMPDL3A,
SMUG1, SNHG4, SNRPD1, SNRPD2, SOCS3, SPTSSA, SREBF1, SRL, SSR2, STRIP2, SV2A, SVIP, SYT9, TAFA3, TMEM229B, TMSB4X, TNFSF9, TRAPPC2L, TRHDE, TRIM17, TTR, TUFT1, TYRP1, UQCC2, UQCRH,
USP2, USP46, VAMP2, VAMP4, WDR31, WEE2, WSCD2, WWC1

Experiment: NRL DEFICIENCY MOUSE GSE4051 CREEDSID GENE 264 UP
